Gene set: BRD-K43389675_-666_MCF7_6.0_h_10.0_um
Species: Homo sapiens
Database: Harmonizome dataset LINCS L1000 CMAP Signatures of Differentially Expressed Genes for Small Molecules
Set type: small molecule perturbation
Association: gene-small molecule associations by differential expression of gene following small molecule perturbation
Measurement: gene expression by L1000 assay

Increased expression (110):
- PLPP1 (phospholipid phosphatase 1)
- SEPTIN10 (septin 10)
- DPP4 (dipeptidyl peptidase 4)
- DKK3 (dickkopf Wnt signaling pathway inhibitor 3)
- KCNJ2 (potassium inwardly rectifying channel subfamily J member 2)
- BEX4 (brain expressed X-linked 4)
- CSTA (cystatin A)
- HLA-DQB1 (major histocompatibility complex, class II, DQ beta 1)
- COL1A2 (collagen type I alpha 2 chain)
- RNASE6 (ribonuclease A family member 6)
- CAV2 (caveolin 2)
- ANGPTL2 (angiopoietin like 2)
- COL3A1 (collagen type III alpha 1 chain)
- SCGB1A1 (secretoglobin family 1A member 1)
- TGFBI (transforming growth factor beta induced)
- HLA-DQA1 (major histocompatibility complex, class II, DQ alpha 1)
- STAP1 (signal transducing adaptor family member 1)
- EGFL6 (EGF like domain multiple 6)
- IDO1 (indoleamine 2,3-dioxygenase 1)
- PGK1 (phosphoglycerate kinase 1)
- MSMB (microseminoprotein beta)
- MEIS2 (Meis homeobox 2)
- ADGRF5 (adhesion G protein-coupled receptor F5)
- TPD52 (tumor protein D52)
- VAMP3 (vesicle associated membrane protein 3)
- PEA15 (proliferation and apoptosis adaptor protein 15)
- VIM (vimentin)
- TIMP3 (TIMP metallopeptidase inhibitor 3)
- ARL4C (ARF like GTPase 4C)
- PRKACB (protein kinase cAMP-activated catalytic subunit beta)
- COL6A3 (collagen type VI alpha 3 chain)
- INSM1 (INSM transcriptional repressor 1)
- NMU (neuromedin U)
- MSN (moesin)
- CAV1 (caveolin 1)
- DHCR24 (24-dehydrocholesterol reductase)
- LCN2 (lipocalin 2)
- SPARCL1 (SPARC like 1)
- TMSB15A (thymosin beta 15A)
- IDH2 (isocitrate dehydrogenase (NADP(+)) 2)
- COL6A2 (collagen type VI alpha 2 chain)
- PERP (p53 apoptosis effector related to PMP22)
- NTS (neurotensin)
- LCK (LCK proto-oncogene, Src family tyrosine kinase)
- IFITM1 (interferon induced transmembrane protein 1)
- CLC (Charcot-Leyden crystal galectin)
- DPYSL3 (dihydropyrimidinase like 3)
- LAMP3 (lysosome associated membrane protein 3)
- IL13RA1 (interleukin 13 receptor subunit alpha 1)
- RUBCNL (rubicon like autophagy enhancer)
- HOXB2 (homeobox B2)
- FLT1 (fms related receptor tyrosine kinase 1)
- MME (membrane metalloendopeptidase)
- FOXF1 (forkhead box F1)
- SDC2 (syndecan 2)
- H1-2 (H1.2 linker histone, cluster member)
- CD47 (CD47 molecule)
- KCNK3 (potassium two pore domain channel subfamily K member 3)
- MX1 (MX dynamin like GTPase 1)
- THBS2 (thrombospondin 2)
- CIB2 (calcium and integrin binding family member 2)
- NDUFA6 (NADH:ubiquinone oxidoreductase subunit A6)
- 1060P11.3
- CPA3 (carboxypeptidase A3)
- S100A7 (S100 calcium binding protein A7)
- PPL (periplakin)
- ASNS (asparagine synthetase (glutamine-hydrolyzing))
- CEACAM1 (CEA cell adhesion molecule 1)
- OLFM4 (olfactomedin 4)
- HPSE (heparanase)
- CHGB (chromogranin B)
- S100A8 (S100 calcium binding protein A8)
- TMEM47 (transmembrane protein 47)
- COL5A2 (collagen type V alpha 2 chain)
- COL18A1 (collagen type XVIII alpha 1 chain)
- MDFIC (MyoD family inhibitor domain containing)
- FASN (fatty acid synthase)
- RARRES2 (retinoic acid receptor responder 2)
- SLC6A8 (solute carrier family 6 member 8)
- GJA1 (gap junction protein alpha 1)
- FILIP1L (filamin A interacting protein 1 like)
- RGCC (regulator of cell cycle)
- CFB (complement factor B)
- COL6A1 (collagen type VI alpha 1 chain)
- RFTN1 (raftlin, lipid raft linker 1)
- ALDH5A1 (aldehyde dehydrogenase 5 family member A1)
- GPNMB (glycoprotein nmb)
- AEBP1 (AE binding protein 1)
- CYP4B1 (cytochrome P450 family 4 subfamily B member 1)
- SPARC (secreted protein acidic and cysteine rich)
- ANXA1 (annexin A1)
- KCNS3 (potassium voltage-gated channel modifier subfamily S member 3)
- ROBO1 (roundabout guidance receptor 1)
- TMEM158 (transmembrane protein 158)
- UGP2 (UDP-glucose pyrophosphorylase 2)
- EMP1 (epithelial membrane protein 1)
- SPRY4 (sprouty RTK signaling antagonist 4)
- SELENOP (selenoprotein P)
- EXPH5 (exophilin 5)
- RGS1 (regulator of G protein signaling 1)
- AQP1 (aquaporin 1 (Colton blood group))
- CYBRD1 (cytochrome b reductase 1)
- NIBAN1 (niban apoptosis regulator 1)
- FSTL1 (follistatin like 1)
- SH3BGR (SH3 domain binding glutamate rich protein)
- MAOA (monoamine oxidase A)
- TRD (T cell receptor delta locus)
- ACP3 (acid phosphatase 3)
- TARP (TCR gamma alternate reading frame protein)
- GPM6A (glycoprotein M6A)

Decreased expression (140):
ABL1 PIK3R1 XBP1 FOXJ3 AURKA SRSF7 TBP BMP2 KHDC4 SCGB2A2 ADNP EXOSC4 HMOX1 MSH6 YTHDF1 SOX9 DKK1 RPL27A RGS4 KLF2 WEE1 IER3 ZFP36L2 NRIP1 MCL1
IER2 PTX3 PCBP2 EIF5 SYNE3 SET SESN1 JUNB MYC SLC19A2 NFIB BRPF1 SLC30A1 ISG20L2 SNRPE SAP30 LRP8 FOXO3 ZMIZ1 DNAJB1 SCAND1 ZBTB1 TSC22D2 CDCA4 TSKU
SOX4 TXLNA CEBPB NCOA3 IGF1R BST2 HSPH1 CX3CR1 CYP1B1 SCAF8 DICER1 TMEM243 ADO IGFBP4 HOMER1 PARP2 GOLGA8A TLE1 CDK7 GATA3 BLCAP PLPP3 RPL38 NOP56 HEXIM1
NOTCH2NLA TAF1D CDC25A CHSY1 TFAP2B VEZF1 MTF2 MYB BAG5 PPM1D NUP62 GABPB1 RBM15 TFF3 PNN DBF4 RHOB BASP1 TIMM9 SLC25A36 ZNF443 TOP2A SETD5 BAMBI RNMT
RRP1B APPBP2 ENC1 TLK2 DDIT4 KRT7 NET1 MED13 HSPA6 CHD7 LRIG1 TACSTD2 PLK1 POLG2 FBP1 EHD1 NFKBIA CNOT4 CA12 CDC42EP4 RRS1 TIPARP LRIF1 LIPT1 CENPA
HNRNPA1 IMP3 SMAD3 EIF4A1 JMJD6 TGIF1 VGLL4 CDR2 ESR1 CDKN1B UBXN7 SUV39H1 SIX1 ZFC3H1 PDGFA
